Gene list: Shikonin
Species: Homo sapiens
Database: Enrichr library LINCS L1000 Chem Pert Consensus Sigs
Set type: genes differentially expressed after treatment with a drug or compound
Resource: https://maayanlab.cloud/sigcom-lincs/#/Download

Up-regulated or higher (249):
DUSP6, PTCH1, LTBP1, PYCARD, REEP1, CARMIL1, ATF1, STIMATE, OPLAH, CWC25, CCL4, VPS28, DDX42, RBKS, DNM1, TMPRSS3, TNF, TFF1, SLC30A1, EPHA4, NOTCH2, QPCT, LRP4, ADA, NLK,
GABRA5, PXMP2, POLR2I, PSD4, SPRY2, SLC26A3, HAL, TNNT1, CDA, TOB1, PAWR, NOTCH2NLA, CASP2, ACKR3, TIMM22, STK10, PNKP, PNP, ZNF22, SETD5, NAAA, ALDH1A1, ELOVL2, CAMP, SST,
ANXA5, NEK7, KIT, MLPH, TRPM4, OAS1, TFF3, RFC5, BOP1, AGL, SIK1, PURA, OGT, AMACR, AGR2, LUM, COG2, PRPF3, MMP9, EYA2, ZG16, POSTN, ZNF589, MAP2K6, CYP3A5,
PDIA5, BMP6, LGR4, HOOK2, SLC1A1, PITPNC1, NEDD9, DUSP2, GPD1L, SLK, SCGB2A2, ELK3, GYG2, NRP1, LPXN, DEFA5, RHOBTB3, PIP4K2B, CEBPZ, NLRP2, MUC2, ATP2A3, PMEL, ALDH2, LAMC1,
ANXA9, PRKD3, CRIP1, RPIA, SEC14L1, PSMD6, FMOD, IER5, TNFSF10, ADH1C, IGF2BP3, PLSCR4, GULP1, ACAA1, SIGLEC15, GPX1, ITGA7, VAPB, IPO5, UGT2B17, NPY1R, MYL6B, RAC2, MICAL2, CST4,
CFD, HMGB3, ZNF24, HILPDA, MSRB1, S100A10, CHP1, AURKB, S100A12, LRP10, NR3C1, DCPH1, PLCB1, GSTK1, ANKRD28, FXYD3, GRAMD1C, JCHAIN, PDZD2, ARG1, SPINK4, LYPD1, HPGD, ODC1, KRT6A,
ST6GALNAC2, TNNC1, TCN1, SCP2, KCNJ16, NKTR, IGHMBP2, FIS1, CHL1, DACH1, ABCA1, ITPR3, WWTR1, S100P, KCNS3, HBB, ADO, TRMT13, DOCK9, CREBZF, MYO5C, FLNB, NTS, PRDX2, NRN1,
ERAP2, CEACAM5, MGAM, IRS1, SUCLG2, MB, UGT2B28, CST1, PNN, TRIM22, GOLGA8A, ANKS1A, P4HTM, TACSTD2, METTL9, PLEKHF2, NUDT4, PAICS, BCAS3, BEX3, MOK, SRD5A1, TPBG, PODXL, MMP10,
CYP26B1, SRGN, ABCG2, ANXA3, POLE2, PRUNE1, PPP1R1A, IGSF3, EXOSC4, RHOF, SMARCD3, FADD, TATDN2, CNOT4, IFT81, BIK, SLC39A6, IVNS1ABP, ID2, PPARGC1A, RAB38, ABCA5, FAIM, OPN3, FAM3C,
CAST, CACNA1D, METTL3, PEX11A, ZBED5, CALHM2, CTSS, FLRT3, MGLL, NINL, NNMT, APMAP, ADCY9, F2RL1, E2F2, RASGRP1, TTN, CHI3L1, CHMP6, SLC4A4, EPHB2, SLC35G2, UBE2E1, CLCA1

Down-regulated or lower (245):
CCDC6, RCAN2, NR2F6, LGR5, SDC2, SFRP1, GLS, PSPH, HERC5, VSIG4, EPB41L3, PDE1A, CLDN7, JUND, CXCL13, OGDH, RCAN1, CPT1A, CD38, DNAJB2, GOLT1B, CCL19, HPGDS, SHC1, HLA-B,
OGFOD1, SLC39A14, PBX3, RYBP, SPOCK1, GTPBP8, SAT1, GABRP, VLDLR, EIF1, SPAG4, TLE4, DPEP1, LAMP3, TRPS1, GLUD1, PTK7, ACTB, MAN1A1, ELOVL1, ADGRF5, DEPP1, SCD, GNAQ, SLC25A6,
PIM1, DLK1, RTN3, IGFBP2, BCL2, PLAU, TNFRSF21, PEBP1, PMP22, SCML1, UQCR10, INSM1, NOTCH1, CRTAM, IL32, IGFBP5, YWHAH, TES, NACAD, COG7, SPINK1, OGFRL1, CDKN1B, OLR1, PCBD1,
OAT, KCNE4, MAP3K4, DEPTOR, PSD3, WT1, NFASC, ATP6V0B, BIN1, CASP10, MYLK, MAP7, CAMK2N1, ACTA2, ALDH1A3, CYP1B1, TUBB2B, SEMA3C, LSM7, COTL1, EAF2, RBM3, DRAP1, DERA, BUD23,
PRKACB, P2RX5, S100A7, MME, LAP3, PRUNE2, NDFIP1, NDRG1, ALOX5, VEGFA, IMPA2, ABCC5, PRPS2, HS3ST1, SFRP4, SYT11, BSDC1, SEC61G, MT1X, PTK2, PDE10A, PRAME, TDO2, SMAGP, MMP7,
FOXG1, RAD23B, FKBP14, EEF2, MCUR1, TUBB6, CTNND1, SMURF2, TMT1A, IGLL1, TMEM176B, HLA-DQA1, HSPA2, PRRG1, DNAJC6, ZBTB38, JUP, ETV1, PTGFR, MMP12, MAF, TSPAN5, TXNIP, EIF1AX, SPON2,
IL13RA2, NPDC1, PLS3, PLCL1, ATP10D, CHGB, JPT1, HSP90AB1, DNM3, RAB32, QDPR, GAL, RFTN1, ASNS, FCER1A, PIR, A2M, SUPV3L1, CXADR, EIF5A, KRT23, GUCY1A1, MGP, CD96, HOXD1,
SNAI2, CCN1, PEG3, ITIH5, NBL1, AREG, MEIS2, ZEB2, RUBCNL, TASOR2, PCSK1N, P3H2, UQCRH, BBX, SELENOP, LGALS3BP, GABARAPL1, CCN2, GRIA2, CLIC2, HNMT, SVEP1, SCG2, CMC2, BTG3,
CLEC2B, PFN1, CHEK1, CRABP2, ERH, ST18, PRDX4, TXN, BNC2, SLC47A1, CCL21, DBH, GATA6, THBS1, SSBP2, CPM, ZMIZ1, ATF3, NR4A3, DDAH1, FABP4, TUBB2A, PSAT1, CXCL1, GEM,
PDZD8, PTGDS, RAB33A, TMEM158, DERL1, EPYC, CERS6, TRIM29, PDLIM3, PHLDA2, PLEKHM1, LAPTM4A, RTN1, ANK2, CAVIN1, BRD7, PRKCA, SPOCK2, ST6GALNAC5, SCRG1
